Organism: Homo sapiens
Source: Enrichr library LINCS L1000 Chem Pert Consensus Sigs
Set type: genes differentially expressed after treatment with a drug or compound
Resource: https://maayanlab.cloud/sigcom-lincs/#/Download

Up-regulated or higher (248):
ABCA12, ACTA2, ACTG2, ADAMTS5, ADCY9, AGR2, AMIGO2, ANOS1, APEX1, AREG, ARNT2, B3GNT2, BCAT1, C1QB, C2CD2, CA2, CADM1, CALB1, CALML5, CAPN1, CASP4, CAV1, CD200, CD44, CD55,
CDC7, CDH6, CEMIP, CEP170, CFD, CFH, CHSY1, CILP, CKS1B, CNN1, COL10A1, COL14A1, COMP, CP, CRABP2, CRYBG1, CST6, CTSZ, CUX1, CXCL12, DCN, DENND1B, DEPTOR, DHRS2, DLD,
DOCK4, DPP4, DPYD, DSE, ECT2, EFEMP1, EGLN3, EGR2, EGR3, ERG, EXOC5, EXT1, FAT1, FCER1A, FCGR2B, FCHO1, FGD6, FGF13, FGL2, FILIP1L, FKBP4, FUT1, FUT8, FXYD5, FZD2,
FZD6, GAL, GALNT6, GLT8D2, GNA15, GREM1, HBD, HIC2, HOXA10, HOXC6, HOXD1, HSPA8, HSPA9, HSPB8, IDH3A, IFRD2, IGF1, IL20RA, IL32, INHBA, INHBB, INPP4B, IRF8, ITGA4, ITGAE,
ITIH5, JPT1, KLK6, KRT23, LAMA4, LAP3, LAT2, LMAN1, LMNB1, LPAR6, LTBP2, LY6E, MAD2L1, MALL, MCM6, MDFIC, METTL18, MFAP5, MGLL, MICU2, MN1, MNAT1, MPPED2, MPZL2, MRPS2,
MRPS28, MS4A6A, MTRR, MTUS1, MUC5B, MYH11, MYOF, NAT1, NDNF, NETO2, NFATC3, NFE2L3, NFKBIE, NIT1, NLGN4X, NOL11, NPAS2, NRIP1, NRP1, OLFML3, OSR2, OXA1L, OXTR, P2RX5, P2RY2,
PAEP, PAFAH1B1, PBK, PDGFD, PDGFRL, PDLIM3, PEX11A, PFDN4, PIK3C2B, PLAU, PLN, POGLUT2, POLE2, PON3, PPM1A, PPP4R3A, PRC1, PRDX2, PRKCH, PRKX, PRPF4, PRPF8, PSMA2, PSMA3, PSMC6,
PSMD5, PTGER3, PTGIS, PTPN3, RAB15, RAP1GAP2, RAPGEF2, RBPMS, RGCC, RPS6KA2, RRM2, RTN1, RTN2, RUNX1, RUNX3, SCUBE2, SDC1, SEMA3C, SFRP4, SHB, SIX1, SLC12A2, SLC25A32, SLC30A1, SLC31A2,
SLC34A2, SLC38A1, SLC38A2, SLPI, SMPDL3A, SNAI2, SOCS2, SORL1, SPON1, SPRY1, SRP72, ST6GALNAC5, STOML2, SYNM, TAGLN, TARP, TBL1XR1, TCP1, TENT4A, TFAP2C, TFPI2, TFRC, TGFBI, TGFBR2, TIMM9,
TLE4, TMEM176B, TMEM267, TMEM47, TMEM70, TMPO, TNNT1, TOP2A, TPBG, TRAPPC2, TRIB3, TRIM2, TRIM22, TRRAP, TXNDC9, TYMS, TYROBP, VPS72, WASF1, WNT5A, ZFAND1, ZFPM2, ZNF586

Down-regulated or lower (248):
HLA-DRB1, YBX1, COLGALT2, BRD2, SLC27A2, ATF3, FGFR3, PTX3, RPS4Y1, AHSG, ATP6V0E2, RAP2A, GGA1, MIF, PAH, LITAF, HGS, KRT6B, ASB13, TMT1A, EFNB2, MBP, FLOT1, APOL1, RHOB,
VPS35, SMARCA1, BPHL, BCL2A1, KLF2, CXADR, CES1, SULT1A1, NPC2, PRSS21, PRAME, NPY, GNAI1, RELB, ZSWIM8, ADD3, FABP1, RCN1, KDM5D, PLTP, FUCA1, DEFB1, FAM162A, SULT1A2, PMEL,
PNRC1, FAM107A, IL1RN, BTG2, LGMN, RASSF4, ABHD4, TNFSF10, DDX3Y, DDIT4, RETREG1, EPHX1, EYA2, FNTA, CD40, CLU, CSTB, RGS1, HEY1, HSPB1, GPX1, AKR7A2, CREBL2, PI3, RBP4,
HLA-B, PDE8B, SERF2, PCK1, STXBP2, IGFBP1, TXNIP, PLPP3, AKR1B10, DCT, PHYH, MINDY1, HACD1, NRN1, SREBF1, MGAM, BIN1, CD52, PLOD2, MT1M, MMP1, ALDH5A1, KDM3A, KRT5, SCD,
S100A7, ALDH3A2, BTG1, GPC3, UPF3A, GPX4, CHI3L2, SPP1, POU2AF1, NINL, APOA2, ANXA5, ZBTB38, FAM171A1, SNX5, SLC1A1, ALDH6A1, DLK1, PRKCQ, SAT1, COL9A2, SERPINB1, KRT6A, SERPINI1, ID1,
CFB, PFKL, TMBIM6, PRKCZ, ECI2, SLC16A4, EMP3, JAG1, TF, SERPINA3, CKB, HLA-A, PLPBP, MT1G, BCAS1, CXCL5, FN1, HPCAL1, DAPK1, NQO1, KYNU, TRIOBP, LHPP, GPX3, ADM,
ZIC1, AFP, CAPN3, SELENOP, MS4A1, DSP, P4HTM, PRUNE2, PBLD, BAD, GNAS, KDSR, RAB27A, CRIP1, MAGEA3, GSTP1, CDKN1A, CRYL1, DNAJC6, LSS, CYBA, P4HA1, AK4, GSAP, AKIRIN1,
LYRM4, B4GALT4, BEX1, ZMYND8, CARMIL1, AIM2, ACSL3, PDIA3, ABAT, HLA-F, ABHD14A, KCNJ16, LGALS2, COCH, PCYOX1, CRELD2, SLC35E3, APOM, SNAP25, SH3BGRL, SWAP70, AGT, ANXA6, MAGEA6, SIRT3,
ALDH3B1, IQGAP2, FTH1, TGFA, KIF3B, PEBP1, COL4A3, KLHL24, PLEKHB1, HMGN5, NPIPA1, HSD17B12, HLA-DRA, TUBA1A, SPINT2, DRC9, PECR, CST3, DEPP1, MGST3, TUBB2A, SERPINA1, SQSTM1, CD9, POLR2L,
SPAG16, QDPR, IFI6, ITIH2, ENO2, RRAS, APOA1, NEBL, KLF6, CD74, GFAP, COL2A1, SDC4, MUC5AC, MATN2, IL2RG, BBX, PNKP, LY75, GALNT12, PPARGC1A, SLC26A2, BMP2

Set: L-655240
